Genes Up-Regulated In Oligodendrocytes Of R6/2 Vs WT PMID32681824
Homo sapiens, Enrichr library HDSigDB Human 2021

Study: PMID:32681824
Set type: gene signatures collected for Huntington's disease research
Resource: https://www.hdinhd.org/

Genes (72):
ZBTB20, DOCK9, HSPA8, DPYD, GRID2, SGCZ, LSAMP, IL1RAPL1, TENM2, DMD, NCAM2, LRRC4C, ENAH, PCDH15, TMTC2, ADGRL3, ADGRB3, THSD7A, SMOC1, BRINP3, CADM1, FHIT, CCDC88A, GRM7, NFIA,
TRPS1, ERBB4, NLGN1, RTN1, ZBTB16, NAALADL2, MAP2, PCDH11X, LUZP2, UNC5C, ALCAM, DGKI, CTNNA2, NAV3, NRXN3, MDGA2, CTNND2, NALCN, CADM2, POLR2A, MACROD2, MAML2, NPSR1, GRIA2, KCNIP4,
CSMD3, ROBO1, LAMA2, PCDH11Y, TCF4, RALYL, ABCA8, DDX5, ELMO1, NRXN1, LRRTM4, STRN3, GPM6A, ABCA1, NEGR1, CDH19, TTR, TRA2A, RORA, SEMA6D, PCDH7, PPFIA2
